Organism: Homo sapiens
Source: Harmonizome dataset Carcinogenome Chemical Perturbation Carcinogenicity Signatures
Set type: small molecule perturbation
Association: gene-small molecule perturbation associations by differential expression of gene following small molecule perturbation
Measurement: gene expression by L1000 assay

Increased expression (30):
- MLLT11 (MLLT11 transcription factor 7 cofactor)
- HERC6 (HECT and RLD domain containing E3 ubiquitin protein ligase family member 6)
- CXCL2 (C-X-C motif chemokine ligand 2)
- STIMATE (STIM activating enhancer)
- INPP4B (inositol polyphosphate-4-phosphatase type II B)
- RAB11FIP1 (RAB11 family interacting protein 1)
- MAP7 (microtubule associated protein 7)
- MAMLD1 (mastermind like domain containing 1)
- TREM1 (triggering receptor expressed on myeloid cells 1)
- NUDT9 (nudix hydrolase 9)
- CNPY3 (canopy FGF signaling regulator 3)
- NR1H2 (nuclear receptor subfamily 1 group H member 2)
- NR3C1 (nuclear receptor subfamily 3 group C member 1)
- GSTZ1 (glutathione S-transferase zeta 1)
- SFTPB (surfactant protein B)
- INTS3 (integrator complex subunit 3)
- ADGRE5 (adhesion G protein-coupled receptor E5)
- ZNF589 (zinc finger protein 589)
- LCN2 (lipocalin 2)
- H2BC12 (H2B clustered histone 12)
- KLHL9 (kelch like family member 9)
- GPER1 (G protein-coupled estrogen receptor 1)
- CHN1 (chimerin 1)
- THADA (THADA armadillo repeat containing)
- GATA2 (GATA binding protein 2)
- RRS1 (regulator of ribosome synthesis 1)
- LRRC59 (leucine rich repeat containing 59)
- VGLL4 (vestigial like family member 4)
- LMO7 (LIM domain 7)
- RAB20 (RAB20, member RAS oncogene family)

Decreased expression (32):
IARS2, KDM3A, TARBP1, PCNA, LAP3, ZDHHC6, ADI1, GTPBP8, POLR2I, GDF15, VAT1, LDHD, TXNDC9, CNDP2, LSM5, TBCB, TRIB3, GNAS, MAPK13, FGFR4, CRELD2, SMAGP, EIF5, GRB7, CASP7,
TMEM97, SUPV3L1, CNPY4, TUBA3C, VPS9D1, COXFA4, PSENEN

Gene list: CRCGN013_HEPG2_24H:I02
aroclor 1260 19.2 um perturbation at 24 h in HEPG2 (Carcinogenome)
